Organism: Homo sapiens
Source: Harmonizome dataset Tahoe Therapeutics Tahoe 100M Perturbation Atlas
Set type: drug perturbation
Association: gene-drug perturbation associations by differential expression of gene following drug perturbation
Measurement: gene expression by RNA-seq

Increased expression (100):
- SPAG9 (sperm associated antigen 9)
- AKAP12 (A-kinase anchoring protein 12)
- ERO1A (endoplasmic reticulum oxidoreductase 1 alpha)
- SMURF1 (SMAD specific E3 ubiquitin protein ligase 1)
- WAC (WW domain containing adaptor with coiled-coil)
- NAMPT (nicotinamide phosphoribosyltransferase)
- STC1 (stanniocalcin 1)
- TM4SF1 (transmembrane 4 L six family member 1)
- PGK1 (phosphoglycerate kinase 1)
- P3H2 (prolyl 3-hydroxylase 2)
- PDE4D (phosphodiesterase 4D)
- MAML2 (mastermind like transcriptional coactivator 2)
- NBAS (NBAS subunit of NRZ tethering complex)
- GAPDH (glyceraldehyde-3-phosphate dehydrogenase)
- CUL3 (cullin 3)
- CD44 (CD44 molecule (IN blood group))
- EGFR (epidermal growth factor receptor)
- JMJD1C (jumonji domain containing 1C)
- HERC4 (HECT and RLD domain containing E3 ubiquitin protein ligase 4)
- DLG1 (discs large MAGUK scaffold protein 1)
- MAP4K4 (mitogen-activated protein kinase kinase kinase kinase 4)
- IER3 (immediate early response 3)
- KCNMA1 (potassium calcium-activated channel subfamily M alpha 1)
- CXCL8 (C-X-C motif chemokine ligand 8)
- ATP2B1 (ATPase plasma membrane Ca2+ transporting 1)
- BHLHE40 (basic helix-loop-helix family member e40)
- KDM5B (lysine demethylase 5B)
- SLC2A13 (solute carrier family 2 member 13)
- LRP12 (LDL receptor related protein 12)
- YWHAB (tyrosine 3-monooxygenase/tryptophan 5-monooxygenase activation protein beta)
- LAMA4 (laminin subunit alpha 4)
- MYO1E (myosin IE)
- NPEPPS (aminopeptidase puromycin sensitive)
- NDRG1 (N-myc downstream regulated 1)
- HNRNPD (heterogeneous nuclear ribonucleoprotein D)
- IGF2 (insulin like growth factor 2)
- KDM3A (lysine demethylase 3A)
- NKD1 (NKD inhibitor of Wnt signaling pathway 1)
- NUMB (NUMB endocytic adaptor protein)
- MMP1 (matrix metallopeptidase 1)
- ACTN4 (actinin alpha 4)
- MARK3 (microtubule affinity regulating kinase 3)
- LIMS1 (LIM zinc finger domain containing 1)
- LRRFIP1 (LRR binding FLII interacting protein 1)
- MAGI2 (membrane associated guanylate kinase, WW and PDZ domain containing 2)
- EZR (ezrin)
- BRWD3 (bromodomain and WD repeat domain containing 3)
- PALM2AKAP2 (PALM2 and AKAP2 fusion)
- NAP1L4 (nucleosome assembly protein 1 like 4)
- SEPTIN7 (septin 7)
- RAD23B (RAD23 nucleotide excision repair protein B)
- USP34 (ubiquitin specific peptidase 34)
- S100A10 (S100 calcium binding protein A10)
- RTN4 (reticulon 4)
- ZFAND3 (zinc finger AN1-type containing 3)
- MGAT5 (alpha-1,6-mannosylglycoprotein 6-beta-N-acetylglucosaminyltransferase)
- COL1A1 (collagen type I alpha 1 chain)
- DDIT4 (DNA damage inducible transcript 4)
- MSN (moesin)
- RABGEF1 (RAB guanine nucleotide exchange factor 1)
- PITPNC1 (phosphatidylinositol transfer protein cytoplasmic 1)
- HMGA2 (high mobility group AT-hook 2)
- LDHA (lactate dehydrogenase A)
- AGO2 (argonaute RISC catalytic component 2)
- ITPR1 (inositol 1,4,5-trisphosphate receptor type 1)
- FAF1 (Fas associated factor 1)
- TNRC6B (trinucleotide repeat containing adaptor 6B)
- TENT5A (terminal nucleotidyltransferase 5A)
- NT5C2 (5'-nucleotidase, cytosolic II)
- RPL11 (ribosomal protein L11)
- AHCYL2 (adenosylhomocysteinase like 2)
- CDH13 (cadherin 13)
- CLINT1 (clathrin interactor 1)
- ANKRD12 (ankyrin repeat domain 12)
- WDR45B (WD repeat domain 45B)
- RBMS3 (RNA binding motif single stranded interacting protein 3)
- MON2 (MON2 regulator of endosome-to-Golgi trafficking)
- HOOK2 (hook microtubule tethering protein 2)
- UBE2D3 (ubiquitin conjugating enzyme E2 D3)
- TRA2A (transformer 2 alpha homolog)
- MBNL1 (muscleblind like splicing regulator 1)
- PKM (pyruvate kinase M1/2)
- VCL (vinculin)
- YTHDC1 (YTH N6-methyladenosine RNA binding protein C1)
- ITCH (itchy E3 ubiquitin protein ligase)
- KDM6A (lysine demethylase 6A)
- ASCC3 (activating signal cointegrator 1 complex subunit 3)
- ITSN1 (intersectin 1)
- EIF1 (eukaryotic translation initiation factor 1)
- ZMYM2 (zinc finger MYM-type containing 2)
- ANKRD10 (ankyrin repeat domain 10)
- CALU (calumenin)
- ZNF292 (zinc finger protein 292)
- LAMB3 (laminin subunit beta 3)
- UBA6 (ubiquitin like modifier activating enzyme 6)
- ITPRID2 (ITPR interacting domain containing 2)
- P4HB (prolyl 4-hydroxylase subunit beta)
- JARID2 (jumonji and AT-rich interaction domain containing 2)
- CREB3L2 (cAMP responsive element binding protein 3 like 2)
- GSK3B (glycogen synthase kinase 3 beta)

Decreased expression (100):
IGFBP3, TRIO, VMP1, ZBTB20, KMT2C, AGAP1, TEAD1, PABPC1, NCOR1, FLNB, HUWE1, PDE10A, ZNF609, FTH1, MYOF, EEF2, MED13L, PRRC2B, EFNA5, CRIM1, HSP90B1, AHNAK, GMDS, NPM1, GOLGB1,
TTC3, ASH1L, MATR3, PRRC2C, LIMCH1, MAP2K1, ANKRD17, RPL7, HNRNPC, BBX, PRKCA, FNDC3B, DCBLD2, TXNRD1, PLCB1, ANKHD1, ANXA2, ADNP, NF1, RBM39, ASPH, ACTG1, POLR2A, IMMP2L, PHLDA1,
P4HA1, GPC6, RAB6A, ESYT2, CTNNA1, RPL37A, RORA, LOC112694756, MEF2A, SLC2A3, NCOA3, PCBP2, NFAT5, EGR1, POTEF, TBC1D5, FAM13A, HELZ, AKAP9, RSF1, ASAP1, CSNK1A1, SPTBN1, CANX, RLF,
ETNK1, NPAS2, EHBP1, EIF3A, PTK2, RPS6, ENO1, PTGES2, TMSB10, FN1, NALF1, MMAB, MAP4, AKT3, BACE2, PRELID2, AFDN, CHD9, RASA3, RPS8, IGF2BP3, BRIP1, FAT1, BMPR2, DSCAM

Set: Cilostazol_NCI-H596
Cilostazol perturbation in NCI-H596 cell line (Tahoe Therapeutics)
